CPC013 MCF7 6H-s1452-10.0
Homo sapiens, Enrichr library LINCS L1000 Chem Pert

Set type: genes differentially expressed after treatment with a drug or compound
Resource: https://clue.io/

Up-regulated or higher (74):
- ZWINT (ZW10 interacting kinetochore protein)
- BNC2 (basonuclin zinc finger protein 2)
- CTDSPL (CTD small phosphatase like)
- CDH3 (cadherin 3)
- GLRX5 (glutaredoxin 5)
- ABCC3 (ATP binding cassette subfamily C member 3)
- COX7B (cytochrome c oxidase subunit 7B)
- ZNF821 (zinc finger protein 821)
- NRTN (neurturin)
- CD81 (CD81 molecule)
- CLN5 (CLN5 lysosomal BMP synthase)
- ZWILCH (zwilch kinetochore protein)
- BHLHE40 (basic helix-loop-helix family member e40)
- EP300 (EP300 lysine acetyltransferase)
- AMDHD2 (amidohydrolase domain containing 2)
- AKR1C1 (aldo-keto reductase family 1 member C1)
- NRSN2 (neurensin 2)
- MARS1 (methionyl-tRNA synthetase 1)
- ADH5 (alcohol dehydrogenase 5 (class III), chi polypeptide)
- GYG2 (glycogenin 2)
- CCL5 (C-C motif chemokine ligand 5)
- NPR2 (natriuretic peptide receptor 2)
- ATF7IP (activating transcription factor 7 interacting protein)
- ARID5B (AT-rich interaction domain 5B)
- BBS10 (Bardet-Biedl syndrome 10)
- DSG2 (desmoglein 2)
- CPS1-IT1 (CPS1 intronic transcript 1)
- CLTA (clathrin light chain A)
- ADCY9 (adenylate cyclase 9)
- EHMT1 (euchromatic histone lysine methyltransferase 1)
- BUB1 (BUB1 mitotic checkpoint serine/threonine kinase)
- CTDSP2 (CTD small phosphatase 2)
- FAIM (Fas apoptotic inhibitory molecule)
- NOTCH1 (notch receptor 1)
- ZNF83 (zinc finger protein 83)
- CLN3 (CLN3 lysosomal/endosomal transmembrane protein, battenin)
- TRIM13 (tripartite motif containing 13)
- AK2 (adenylate kinase 2)
- BRD3OS (BRD3 opposite strand)
- ABI2 (abl interactor 2)
- C2CD5 (C2 calcium dependent domain containing 5)
- LSM14A (LSM14A mRNA processing body assembly factor)
- SPR (sepiapterin reductase)
- CBFA2T2 (CBFA2/RUNX1 partner transcriptional co-repressor 2)
- ITGA2 (integrin subunit alpha 2)
- FOXF1 (forkhead box F1)
- AKR1A1 (aldo-keto reductase family 1 member A1)
- LARP1 (La ribonucleoprotein 1, translational regulator)
- PNOC (prepronociceptin)
- COPZ1 (coat protein complex I subunit zeta 1)
- BATF (basic leucine zipper ATF-like transcription factor)
- CDC20 (cell division cycle 20)
- ARHGAP28 (Rho GTPase activating protein 28)
- FERMT2 (FERM domain containing kindlin 2)
- IGHM (immunoglobulin heavy constant mu)
- CA12 (carbonic anhydrase 12)
- FAM53B (family with sequence similarity 53 member B)
- MFSD1 (major facilitator superfamily domain containing 1)
- NAXD (NAD(P)HX dehydratase)
- AKIRIN2-AS1
- EPS8L1 (EPS8 signaling adaptor L1)
- CPS1 (carbamoyl-phosphate synthase 1)
- C1QA (complement C1q A chain)
- ATRX (ATRX chromatin remodeler)
- BCL6 (BCL6 transcription repressor)
- CIZ1 (CDKN1A interacting zinc finger protein 1)
- CARMIL1 (capping protein regulator and myosin 1 linker 1)
- ANKRD12 (ankyrin repeat domain 12)
- CALU (calumenin)
- DLEC1 (DLEC1 cilia and flagella associated protein)
- CACYBP (calcyclin binding protein)
- RASGRF1 (Ras protein specific guanine nucleotide releasing factor 1)
- CDC45 (cell division cycle 45)
- COPZ2 (coat protein complex I subunit zeta 2)

Down-regulated or lower (28):
- ACTL7A (actin like 7A)
- ALDH6A1 (aldehyde dehydrogenase 6 family member A1)
- AMD1 (adenosylmethionine decarboxylase 1)
- APOC4 (apolipoprotein C4)
- ARMH3 (armadillo like helical domain containing 3)
- ASGR2 (asialoglycoprotein receptor 2)
- BBS7 (Bardet-Biedl syndrome 7)
- BRCA2 (BRCA2 DNA repair associated)
- BSPRY (B-box and SPRY domain containing)
- CCHCR1 (coiled-coil alpha-helical rod protein 1)
- CDC16 (cell division cycle 16)
- CENPC (centromere protein C)
- CMAS (cytidine monophosphate N-acetylneuraminic acid synthetase)
- EML3 (EMAP like 3)
- GJA4 (gap junction protein alpha 4)
- HFE (homeostatic iron regulator)
- IGHM (immunoglobulin heavy constant mu)
- NR3C1 (nuclear receptor subfamily 3 group C member 1)
- PIK3C2B (phosphatidylinositol-4-phosphate 3-kinase catalytic subunit type 2 beta)
- PIN1 (peptidylprolyl cis/trans isomerase, NIMA-interacting 1)
- PTPRK (protein tyrosine phosphatase receptor type K)
- SATB1 (SATB homeobox 1)
- TRMO (tRNA methyltransferase O)
- WASF3 (WASP family member 3)
- ZSCAN12 (zinc finger and SCAN domain containing 12)
- ZYX (zyxin)
- ZZEF1 (zinc finger ZZ-type and EF-hand domain containing 1)
- ZZZ3 (zinc finger ZZ-type containing 3)
